CPC006 SW620 6H-BRD-K73319509-40.0
Homo sapiens, Enrichr library LINCS L1000 Chem Pert

Set type: genes differentially expressed after treatment with a drug or compound
Resource: https://clue.io/

Up-regulated or higher (34):
- AKR1C1 (aldo-keto reductase family 1 member C1)
- F7 (coagulation factor VII)
- AP1S1 (adaptor related protein complex 1 subunit sigma 1)
- PLA2G2E (phospholipase A2 group IIE)
- CCNB1 (cyclin B1)
- TM9SF3 (transmembrane 9 superfamily member 3)
- BTBD3 (BTB domain containing 3)
- CA12 (carbonic anhydrase 12)
- CRB1 (crumbs cell polarity complex component 1)
- INPP5B (inositol polyphosphate-5-phosphatase B)
- BRCA1 (BRCA1 DNA repair associated)
- BFSP2 (beaded filament structural protein 2)
- FTH1P5 (ferritin heavy chain 1 pseudogene 5)
- ADAR (adenosine deaminase RNA specific)
- AHCYL2 (adenosylhomocysteinase like 2)
- CD8B (CD8 subunit beta)
- CCDC81 (coiled-coil domain containing 81)
- FERMT2 (FERM domain containing kindlin 2)
- CLCNKB (chloride voltage-gated channel Kb)
- BLVRB (biliverdin reductase B)
- CSGALNACT2 (chondroitin sulfate N-acetylgalactosaminyltransferase 2)
- DKK3 (dickkopf Wnt signaling pathway inhibitor 3)
- EPS8L2 (EPS8 signaling adaptor L2)
- IPPK (inositol-pentakisphosphate 2-kinase)
- ARL3 (ARF like GTPase 3)
- ZDHHC6 (zDHHC palmitoyltransferase 6)
- TIMELESS (timeless circadian regulator)
- DMP1 (dentin matrix acidic phosphoprotein 1)
- ATP6V1D (ATPase H+ transporting V1 subunit D)
- GOLGA1 (golgin A1)
- CERS4 (ceramide synthase 4)
- INO80B (INO80 complex subunit B)
- CDK5RAP3 (CDK5 regulatory subunit associated protein 3)
- HEMK1 (HemK methyltransferase 1, mitochondrial release factors N(5)-glutamine)

Down-regulated or lower (33):
PSMC4, PPIA, PPFIBP2, LDB3, DECR2, PTBP2, CYP1A1, ST8SIA2, CDHR1, DICER1, POLD4, GRM1, FAM234B, ITGA2B, OGDH, PRPF18, WDR26, PAFAH1B3, ERLIN1, MOG, EIF3M, CEP104, ZNHIT2, CIB2, FBXO9,
AFF1, ID3, CDV3, ZNHIT6, CD84, SUB1, ZNF783, P2RY13
